Set: Genes Down-Regulated In Hippocampus Of Alzheimer Disease Patients PMID17052803
Species: Homo sapiens
Database: Enrichr library HDSigDB Human 2021
Study: PMID:17052803
Set type: gene signatures collected for Huntington's disease research
Resource: https://www.hdinhd.org/

Genes (29):
ARHGEF9, GPC5, NTRK3, RGS20, SLIT3, PENK, ASTN1, ALDH1A1, XK, GDF10, RBP1, F3, DMXL2, ADM, OGA, VEGFA, RBM3, ATP6V1H, TERF1, ATP9A, RBP4, CNKSR2, CIRBP, CDH13, WIF1,
UCHL1, HOPX, MPPED2, ACOT7
